GSE195663 7 V 1 CISPLATIN HUMAN
Homo sapiens, Enrichr library RummaGEO DrugPerturbations 2025

Study: GSE195663
Set type: genes differentially expressed after treatment with a drug or compound
Resource: https://rummageo.com/

Up-regulated or higher (743):
IGBP1C, NUP210L, SLC39A1, NID1, ABCC1, SEC14L3, GRIK5, MMP19, GPC3, FASN, IL13RA1, RAB8B, FGD1, SLC13A3, OR10AD1, H4C15, PROS1, CDK18, FKBP9, ACSF2, ACSS1, SUSD4, ACADVL, ARHGAP8, VANGL2,
ITGB7, PHC1, SLC35G6, HSPB7, SFTPA2, IQGAP2, SPSB2, AMPD2, RAVER2, SLC27A1, DIPK1B, ERCC2, XPNPEP1, CHRDL1, H1-1, NAGA, CLCN5, ILRUN, CTSS, MAOA, SPDYE2, UPK3BL1, RPLP1, KCNJ3, AP1G2,
TMEM63B, TC2N, RANGRF, ANO6, RGS14, ACO1, ADGRL1, GM2A, FRG2B, TRIM73, CNTNAP1, SMIM41, PTGES, NAT16, MYO7B, CMTM4, NMNAT2, HOMER2, CHRND, TMEM35B, GNG2, PBLD, XYLT2, PCMTD1, SFTA2,
COL2A1, MMP14, PLTP, RCBTB1, MKX, THBS3, ADAM9, BTBD18, TAGLN3, PTPRJ, FXYD2, PTPRF, NDRG3, ARHGEF37, RARG, ARHGAP30, CDON, CFAP276, SCRN1, CKMT1B, KDELR3, LPL, LMAN1, H2BC26, WDR72,
GGT7, RAB29, STEAP3, APOA5, SLC7A7, SLC44A2, RBL2, CDC42BPB, GDI1, ADGRL2, MDFI, IQGAP1, CREB3L2, ABCA5, SLC25A27, LDHC, SLC4A7, SLCO4C1, HYOU1, EFEMP2, BEST1, PRSS33, PFKM, STAT3, NEK6,
CCDC200, USH1C, FAM114A1, NIPSNAP1, KATNB1, TMSB10, COL28A1, MSN, MROH5, ADGRG6, LPCAT3, SLC22A15, TBC1D16, SEC14L2, TMEM123, ACO2, ZNF385A, FLNC, EPB41L2, RNF151, APOM, MCOLN2, JAK3, RGL2, HIBADH,
GPR107, SCIN, PIP5KL1, CRYZ, F2R, FBXO44, PRRG1, TMEM72, PDK2, GNG7, MOV10, SKIC2, SYNPO2L, MYO6, LEPROT, ABCG1, COL6A1, FNBP1, SAMD14, EHBP1L1, PROCR, ACSL6, SEC31B, CYFIP2, PACSIN1,
SERINC5, ERGIC1, ARSK, KDELR1, CLDN10, SV2A, PTK2, IDH1, RHOBTB3, TTC39B, GIPR, DTX3, ATP1A4, DYNLT4, SLC26A11, PCDH8, SPATA20, NFASC, SCGB1D2, MARK4, PHYKPL, TCEA3, ALDH2, SEMA4G, DNER,
GANAB, ABI2, SYCP2, WDR74, ERBB3, CABIN1, TSPAN33, SULT6B1, TARDBP, CDH15, ETV1, CATSPER2, PLPPR3, PLA2G12A, STAC3, AIFM3, RNF157, RPS6KA1, DENND3, INPP5F, SPATS2, ACSS2, PTGR2, KLRC2, LRRC20,
STYK1, LEKR1, DPAGT1, ATP2C1, ENTHD1, LRRC25, SLC39A11, CRYL1, EFCAB12, DGKA, PLS3, TGM2, ACLY, GRAPL, IL1R2, HOXA2, NSF, CDHR1, LENEP, ACAD10, CD63, SDC1, LRCH2, BLVRB, PEAK3,
ACBD4, EPN3, SGSH, CMBL, HSP90B1, TSPAN15, CSF3R, ARHGEF40, LY75-CD302, CAPN1, PARP14, SNPH, CCDC9B, SH2D6, XIRP1, KIFC3, KCNN4, MYRF, DHTKD1, NDNF, SEZ6L2, MT1X, CALR, SUCLG2, GLB1L2,
GRIA2, KIRREL2, PLEKHG6, SLC25A16, GALNT3, TMPRSS11E, SYPL2, LIPE, TEX54, ITGA1, RAB26, BEST4, EFNB3, DZIP1, PLA1A, SLC2A13, RPL3, BTN3A2, CERCAM, CTIF, RGL3, GLYCTK, PPT2, ACAP1, SORL1,
TRAPPC9, AK7, RAB31, ELMOD1, DUSP15, PTCRA, DOCK6, FNDC5, H3C7, TSPAN12, ANKRD30BL, NCMAP, CYBRD1, SIAE, CASTOR1, GGN, SLC38A1, POLR2J3, ANGEL1, GPR155, KNDC1, BCAS1, RASSF4, TNPO2, ERLN,
ABCC3, GALM, ZNF467, AMOT, CDK5RAP3, ATP2B4, HMBS, SYNGAP1, TOMT, PROM2, KCNH8, NRP2, HLA-DRB5, CCND2, CLSTN3, L3MBTL3, TSPAN31, BCL2L2, ASPA, FAM234B, SEC24D, PLCB3, POLK, CNTN1, COL4A5,
HGD, CHRNG, CALD1, F5, ANXA6, EIF4A2, GPD1L, ESRP1, PTK7, PLEKHH2, C22orf15, CNIH2, PCSK9, SLCO2B1, TMEM9, COL9A2, CD74, ADGRF1, GLYAT, CDH10, TRIM6-TRIM34, EPDR1, TRAF7, PIANP, CAMK2D,
KIF21B, EML2, FGA, SENP7, SGCE, PAIP2B, FLOT1, HADHA, SMIM14, PTGER3, UNC13A, MSH5, PRSS12, CAMTA2, MMD, PCGF2, TSGA10IP, GRB14, FOS, SLC4A8, ERAP1, FYCO1, ALDH3B2, OTOA, AKT3,
ANO5, CHRD, SMOX, ELAPOR1, GALNT6, LYLDT1, CEACAM1, LAYN, SGTB, NBDY, CHGB, DOCK10, DNAH3, NCKAP1, DDX60L, STEAP4, RRAGD, PRX, PLBD1, AK3, USP28, TTC16, HOOK2, FAM221B, C1QTNF5,
PTPN12, TMEM107, UBQLN4, LONP2, DSG2, HFE, PHKA1, STK32A, PACS1, BAIAP2L1, PLCG1, RAB15, AHI1, MUSK, RDH11, AQP4, SYT2, THRA, SUMF2, ERMP1, ASAP3, PMPCB, NFE2, TEX38, HSD17B4,
SCARB2, CKB, GDPD1, SLC25A23, PGM1, TBC1D8B, CPNE6, NBEAL2, AHCYL2, CCNL2, CPM, SELENON, ITPR3, HRH3, TRIM2, NFE2L3, GARIN4, GYS1, FCHO1, GPR61, ALDH3B1, OR2D3, MERTK, EML3, ARFGAP3,
SIDT1, GLB1L3, HCN3, PPARA, SEC23A, TRPM5, PHYHD1, HSF4, AOX1, WDR38, TMBIM1, CTSW, CSAD, FRRS1, TMEM63C, PITPNM3, ITGAL, TRIM7, NOTCH2, LLGL1, WDFY1, KIT, SCD, GASK1B, ACACA,
SCPEP1, CIROP, MYL6B, GREP1, LIX1L, CCNI, ASIC1, MTFR1, MT1G, RERG, TMEM45B, SEPTIN1, LRP2, NYNRIN, GPR162, LILRA6, EPN2, ALDH18A1, CLSTN1, MAP3K12, POMGNT1, SBK1, SFRP1, NOTCH4, SPINK1,
B2M, COL8A2, HSPG2, SLC25A35, CARMIL3, IGSF3, TOMM40L, C19orf85, SMAD6, SNRNP200, DDR1, FMNL1, SYNGR1, SCRN2, MBOAT1, RASA4, ARHGEF25, ASS1, ADAMTSL4, CPE, CTSC, TMEM135, MCCD1, STPG3, TMEM38B,
ABCA12, HDAC11, MUC1, TMEM8B, CHD3, ATP1A3, NPNT, HDAC1, RBM20, C20orf144, TBKBP1, ALS2CL, PRCP, PRRT2, PRAME, ADGRE5, ODAD1, RAP1GAP, PALM3, SAMD9L, PIGT, CNDP2, FGB, PRKCD, ACSL5,
TLN1, PKNOX2, GBA2, DBN1, COX6C, ADGRA2, ACSS3, P4HA2, PGGHG, FRMPD2, BLTP2, APAF1, H2BC9, GGCX, SULT1C4, TMEM95, METTL27, SEPTIN9, STK4, GKN1, CSKMT, TUB, PLBD2, OCRL, SNCA,
PKN3, ZBTB32, CIMIP2A, MYO18A, SLC16A14, ADCY7, NHSL3, PLOD1, TGFB1I1, CIMAP1A, SLC29A2, ATOH1, SLC10A1, PBXIP1, HOPX, PSME1, STIM1, STMN2, ACP4, CALML6, DSC3, DRAM2, MAGED2, TMPRSS4, PIGR,
FKBP14, ERICH4, COXFA4L2, SYT13, PHTF2, FKBP10, BCO2, TMEM212, ARAP3, ACP3, PXDN, ITGB1, PDIA3, GSTM2, NDRG2, ERP27, GNG12, NFATC4, FN1, ACD, UNC13B, KREMEN1, CPT1A, STAT6, MXI1,
TMC8, MAN2B1, SELENOP, TRIM14, SLC19A3, FGG, KCNJ6, BRWD3, CYSTM1, FOSB, TEAD3, MLLT6, ELOVL2, CRMP1, THOC2, RGS9BP, PPIP5K1, ITGA2, CIB2, OR6B2, PITPNM1, ITGA5, SH3BP1, CAPN5, GABBR1,
MYO1E, ARSL, GPR85, CXCL6, KIRREL1, GLB1L, AP2B1, LAMB1, SLC4A10, MYO1D, RFX6, AP1B1, BTN3A1, FAM131C, KLHL5, NDRG4, TLCD2, WFDC2, TRPV2, SNX32, TSPAN7, SMARCC2, ST3GAL5, GNAS, ASTL,
SFT2D3, TAC1, FAM81A, TAPBP, PCOLCE, PTPN11, RAB13, MAPK12, C5, MAMDC4, RASA4B, TRIM46, MAPT, MAPK11, DNAI1, WNT10B, FREM2, TMEM106A, NR4A1, HSPA5, COL21A1, HSPA4L, XPR1, DOC2B, MUC19,
GSTM4, CDH17, UBA1, ARMCX2, MMACHC, WNK3, AZIN2, CENATAC, CCL16, TEX14, GARIN5B, SLC16A9, EPB41L1, SGSM2, ADD3, RPL13A, IL18R1, HDAC6

Down-regulated or lower (963):
SPIN4, SFT2D2, ZNF75A, AHCTF1, DCTN5, ZNF790, WTAP, ZNF483, B3GALT2, RANBP2, UTP25, PALB2, WDR43, ZFP69, ZBTB2, SNRNP35, KBTBD2, MTNAP1, SLC61A1, PHC2, PHF12, KCNJ11, ASB1, ZNF85, ARL2BP,
OBI1, FASTKD5, ZBED1, RABIF, ZNF791, NAA30, NSUN3, POLR2M, WNT5B, TOR1AIP1, MOSPD1, BRIP1, ZNF713, RRS1, THAP7, GNA13, BDKRB2, CBFA2T2, AP5B1, ERCC4, PPM1D, POLR1D, USP42, MED26, IP6K1,
POGK, ZNF584, ZNF543, LIN9, PNPLA8, ADNP, RBM38, SNRK, FBXO46, ALKBH1, RDH14, PRAG1, TRPV1, NR0B1, NPR2, NFX1, POMK, UBTF, CBX6, ZBTB6, MRPL46, TRMO, ZNF346, ZSCAN16, GRWD1,
WDR82, E2F2, ZNF93, SMAD5, PUS1, ZNF140, MFAP1, MARS2, RNF138, ZNF431, ZNF544, RNF168, MIER3, DNTTIP1, ZNF845, ZNF229, GTF2A1, ICOSLG, AMOTL2, CFLAR, ZNF567, GOSR1, NME6, CCDC127, TMPO,
HELQ, NUFIP1, BTBD6, FOXA3, RNF38, CLDN18, ZNF470, MTPAP, FIGNL1, ATXN7L3B, ZBED5, THAP1, SON, ASB8, TMEM184A, ESCO2, MTRFR, CASP2, LYSMD3, CDC6, DCAF8, PANK2, ESS2, ATG101, FAM111B,
ATOSA, GEMIN4, ZNF786, XBP1, BET1L, MAP10, RBM14-RBM4, UMPS, KBTBD7, DDX56, TMEM11, TRIP11, ZXDB, ZNF529, ZNF764, TNFRSF11B, RAB22A, PWWP2A, ZNF622, YARS2, FIZ1, DGCR8, NXT1, TRIM32, TRIM36,
SMIM15, ZNF611, TRMT10C, ARL14EP, CLSPN, GGPS1, RPUSD2, NUP62, AFG2B, BCAR3, RIMOC1, BCL7B, PLEKHG4B, NHLRC1, SLC25A38, FHL2, DCTN4, ZNF320, TOE1, PIK3R1, HAUS3, ICE1, TBC1D10B, MINPP1, RHOG,
TNFRSF1A, KBTBD11, INIP, EIF4ENIF1, PAGR1, ZNF587B, PSMD12, YAE1, INTS15, CRK, POLR1B, CENPN, NKRF, PLK4, DDX6, SLBP, FBXO32, ZNF44, FAM217B, IFIT5, ZC3H4, RAB23, KRR1, KMT2D, RLF,
ZNF212, EXOSC6, WDCP, YY1, CTU1, BTBD3, ZNF134, ANGEL2, SERPINB8, VMA21, ZNF420, ZNF530, PARS2, RUNDC1, MTERF4, THRAP3, TRIM23, FUT4, ST18, SKA3, TJAP1, STEAP1B, PNO1, CCDC174, PSMD5,
SDE2, PRPF19, CHPF2, C21orf91, MRM3, ZBTB24, SUV39H1, MAP3K1, HAUS8, ZNF124, RHOBTB2, RNF139, SPPL2A, C2orf42, ZNF12, SYNM, DNAAF2, ELAC1, RMP24, ZXDA, OXSM, MYBL1, ELOF1, ZNF829, GEN1,
AHR, SMARCA5, GPATCH2, TIMM22, ZNF92, ZNF274, TRIM59, RASSF10, TSTD2, ZFP3, SENP8, ANKEF1, DCUN1D5, IRF2BP1, NCOA5, CAMK2B, ZNF260, RBM12B, APPBP2, THNSL1, ZSCAN20, MAP1S, FKBPL, LSG1, BBS12,
PURB, MFAP3, DLL4, ZFP30, KIFBP, C2orf69, RYBP, NGDN, PGBD2, PPP2CA, BCLAF1, TXNL1, BBS10, E2F6, FASTKD2, RPRD1B, TICRR, ZNF282, RETREG3, TMEM186, ZNF561, ZNF383, TRIM35, BLOC1S3, TSPYL5,
ZNF251, ZBTB35, DNAJA2, TFB2M, FBXO30, MTG2, UNC50, MTRR, DIDO1, FGFR1OP2, PURA, HPS6, CHAMP1, QTRT2, ABRAXAS2, C3orf38, ARF6, CRCP, TAOK2, C4orf46, HNRNPF, SURF6, ZNF268, TSLIG2, RRP8,
RAB35, ZFP62, SMIM10L1, SIRAL1, MED9, PHF13, DCLRE1B, RSBN1, ZNF485, SLC25A44, RBM5, PCYT1A, ZNF384, LIN54, STX12, EXO5, HNRNPAB, SRSF8, PRRG4, NUP50, TBX18, ZNF583, ZNF33B, MOGAT2, ZNF565,
DDX52, AASDHPPT, GUCD1, UTP14A, OPRD1, ZNF142, ZBTB34, SOCS4, PRCC, ZNF71, MED6, GTPBP10, ARRDC2, RNF146, RARS1, ZNF746, TXNDC9, PDPK1, BAG1, MYT1, UBP1, AKAP8, PIGM, LEMD3, ILKAP,
UBLCP1, ZNF324B, ZNF14, ZNF570, YTHDC1, ADO, NFXL1, CPEB4, URB2, VCPIP1, ZBTB21, BYSL, MPHOSPH10, SPTY2D1, EBAG9, POLR3F, NOL8, SLC35A5, JAGN1, ZSCAN29, MBD4, ZNF518A, THG1L, ZNF84, AMMECR1L,
SLF2, ZNF549, ZNF100, FANCF, CCDC97, ZNF43, INHBB, ADNP2, NFKBIL1, B3GALT9, HMGCR, SLC25A32, SLC7A11, ZNF28, SHLD3, THUMPD1, KRCC1, LRIF1, INKA2, UTP3, SNX16, CSTF2T, ZNF813, VPS18, ANKRD40,
TAF5L, B3GNT2, ZNF91, ZNF184, MACIR, LRIG2, IL17RA, MBLAC2, FNTA, ZNF615, HJURP, GPATCH3, NKAPD1, SNAPC4, MAK16, TMEM185B, THSD4, GEMIN6, PDIK1L, CBLL1, PDCD7, CCNT2, OR2I1, ZNF740, CLN8,
CHTOP, LATS1, ELOA, DUSP11, ZSWIM1, UTP23, REPIN1, METTL2A, KLHL18, THAP12, C2orf15, NIP7, LIPT1, TERF2, KBTBD4, CFAP184, SACK1D, CYREN, ZNF160, PPP1R8, UBN1, ZNF511, TOP3A, ZNF696, FBXL3,
HNRNPA0, PABIR1, ALKBH5, SMARCAD1, BCAR1, XKR7, TTI2, PBDC1, EPC1, LRRC37A3, TRIM11, BAZ1B, SLC25A34, ANKRD16, ZNF350, PRDM2, GTF2H1, G3BP1, WDR33, ZNF670, ZNF45, TMEM170A, FEN1, YJU2, ZBTB49,
UBE2J2, SMG9, TADA1, RIBC2, EGLN2, ZNF566, ZNF202, ZNF691, ZNF606, TTPAL, RNF19A, RAB33B, RMI1, CSRP1, PLPP6, EXOSC3, RBSN, ZSCAN22, ZNF436, KBTBD6, NLE1, KCND2, DDX42, UBN2, AKIRIN2,
RBBP5, CSTF3, SP3, TENT4A, ZNF136, COMMD5, THEM5, ZSCAN32, SART3, WDR47, ZBTB1, ABHD17B, ZC3H13, RMND5B, ZNF547, BCAS2, TERT, UBE2B, ZMYM1, RIPK4, AFF4, BAG5, SAFB2, ZNF627, ZFPM1,
ING3, ZNF48, CEP19, DDX28, ZSCAN25, SDR42E1, ZNF510, KLHL21, SMIM12, ZSWIM3, ZNF562, ZNF430, ZBTB33, CSNK1D, YWHAG, WAPL, ZNF777, ITPKC, VANGL1, GTF3C4, ZNF426, LANCL2, ADPRS, BRPF3, ZNF195,
MACO1, AAR2, SP4, LCMT2, ZNF793, PROX1, MARVELD2, LNX2, SGSM1, STX18, STARD7, HEATR3, WDR81, TRIM26, PRKRIP1, RO60, BIRC6, GINS3, RAB14, AKAP3, ZNF551, ZNF620, ZMPSTE24, SCAF8, MRPL44,
MACC1, ZNF7, PHF23, RGMB, CENPO, JAG1, ZNF35, CPSF6, NOP58, SKIL, RAB11FIP1, ZNF30, MRM2, UTP4, UBIAD1, ZNF614, NOL9, PPP4R2, RNF25, YLPM1, ANKRD17, TIRAP, TCEANC, MYCL, FBXL14,
ZNF644, ZNF266, TADA2B, VEZF1, KCNF1, PHACTR3, SACK1G, ACVR2A, SCAF4, RBM23, PHAX, KANSL2, ZNF107, ZNF398, MIURF, KBTBD8, SCYL3, NUBP2, TJP1, AEN, ERMAP, CHMP4C, ETAA1, TXK, PLEKHF2,
ZNF253, MAPK7, DDX20, FBXO41, ATXN1L, NRBF2, SOX2, PSMC2, SLC35E1, PTCD1, KCTD5, SURF2, CENPC, GLIPR1, ZNF367, NR0B2, ZNF429, ZC3HAV1, SF1, DOLPP1, NUP54, ZNF668, WNT9A, CDK13, MAU2,
CHD8, AUNIP, TBK1, POLR1G, POLR3C, FAM13B, CSTF1, SHROOM3, CDV3, POM121, ZBED8L, DUSP4, GTPBP8, ZNF765, NUDT19, ZNF582, ZNF317, ZNF410, ZNF736, DEDD2, RNF34, ARMC7, CENPL, LRRC47, MIER1,
PDE12, DNAJC8, TTF1, SETMAR, NANP, RFWD3, TWNK, TIGD5, ZBTB11, CGAS, FBXO33, ZNF267, KLHL9, CDCA4, EP300, NOL11, FAF2, TTC39C, CRNKL1, RBM15B, ASB6, GTF2IRD2B, SEC62, NASP, ALG2,
BRD1, BRD8, FASTKD3, ZNF776, TIGD6, NBPF11, ZFP57, KDF1, PYM1, MYNN, INTS5, MRFAP1L1, RBMXL1, RNF186, KBTBD12, PTF1A, URGCP, KLF3, POM121C, FAM222A, HROB, LTV1, KEAP1, TIPARP, CKAP2L,
RAB21, NMD3, CDCA2, TMEM263, ABHD13, KLHL25, ZXDC, SMAD1, B3GALT6, CDX2, USP1, KAT14, ZNF441, DCLRE1C, TRIM13, EXOSC4, PPRC1, MAML1, SRP68, TUFT1, DHX9, UTP15, MALSU1, PDCL, SUGP1,
TUT7, ZFAND4, PRMT2IP, GGNBP2, ZNF888, PLAGL2, NIF3L1, ZNF653, STX5, YTHDF1, ZNF180, CCDC186, ZC3HC1, GCLM, TBPL1, ZNF174, FERRY3, SYT4, NOP16, MOGAT1, BCOR, ZNF33A, POLD3, YTHDF3, HYLS1,
HASPIN, ZNF324, THAP11, ZNF623, SRCAP, CCNT1, ZNF281, PLAA, RBM10, TRIM56, PATZ1, NOA1, ZNF616, COA7, ZNF41, PRKAB1, DCLRE1A, SH3RF3, TNFAIP3, USP38, WDR36, SPOP, SOWAHB, C6orf62, TACO1,
ZBTB9, COIL, YIPF5, MRPS18A, IRF2BP2, SFPQ, NAV2, ZNF16, ATP6V1B2, RIPK1, CDC5L, N4BP1, UBE2E3, MISP, PTBP1, TMEM140, NAB1, SPRTN, ASB7, PUS3, RBM7, ZNF101, ALG11, ZNF654, NBPF12,
PRR14L, ZBTB40, SMAD4, CEBPZ, LONRF2, KCTD21, FBXO28, ZNF766, ZSCAN21, ZNF672, THAP5, STK17A, ZNF319, PYDC1, FGF9, ZNF646, SDHAF1, CPTP, SETX, ZNF225, YTHDF2, ZBTB14, SAP30BP, FBXO5, CTCF,
ZNF770, FBXO38, KIAA1586, GOLPH3, ZNF585B, TP53RK, MED4, ATP5MF-PTCD1, MOCS3, ZKSCAN5, ZNF721, TUT1, LUC7L2, ZNF778, CHST10, FEM1B, RRAGC, TGIF1, ZFX, ZNF800, ASF1A, FADD, MED17, TRPV3, IBA57,
ZKSCAN2, ERCC6, PHAF1, RRP7A, SDF2, TRIM29, MARCHF7, TRIM4, SMAD7, TUBD1, MMAA, NUTM2D, ZNF607, ZNF507, NEU3, ZNF484, CELSR1, ZNF480, PAPOLG, AP1G1, SMIM31, PPP1R3D, RPP38, CHIC2, TXLNG,
RTL6, EXOC8, MTHFSD, ZNF473, SNIP1, GLCCI1, PYROXD1, HARBI1, PPP3R1, EED, RBM12, MUL1, RPP14, TMEM216, FBXL12, MAP3K14, TOPORS, NUP58, RIOX1, KTI12, ZNF189, RPP25, IFT70B, MTERF1, SOCS6,
ZBTB39, ZIM3, ZNF687, NUP153, TTC1, FAM133B, ICMT, FAM204A, ZFP91, TRIM27, SRSF3, ZNF613, ZFP82
